Organism: Homo sapiens
Source: Harmonizome dataset Tahoe Therapeutics Tahoe 100M Perturbation Atlas
Set type: drug perturbation
Association: gene-drug perturbation associations by differential expression of gene following drug perturbation
Measurement: gene expression by RNA-seq

Increased expression (100):
SERPINE1, RPS6, MT2A, AHNAK, AKAP12, MYH9, HSPA8, RPS8, UACA, EEF1A1, DCBLD2, TPT1, RPS19, CENPF, ASPH, LAMB3, MKI67, YBX1, GOLGB1, RPL19, PLEC, RPL34, RPL12, HSP90AB1, PLOD2,
RPS12, ITGA2, FN1, SFTPA2, TM4SF1, RRBP1, COL6A3, HSP90AA1, NPM1, HNRNPA2B1, RPL37A, DNMBP, VEGFA, RPS2, HNRNPU, HSP90B1, RPL3, GOLGA4, H1-4, RPS17, MAP4K4, DUSP6, SPTBN1, CALM2, PLAUR,
RPS4X, TPM3, EIF3A, TIMP1, EEF1G, RPS3, ANKRD11, COL6A2, RPL32, HNRNPH1, DST, NDRG1, RPLP2, HIVEP2, BOD1L1, RPL11, RPL8, CD44, RRM2, PRRC2C, RPL36, RPS27, RPL26, MT1E, TTC3,
NECTIN2, MCL1, BNIP3, SPTAN1, DNAJC5, P4HA2, RPL23, MAP1B, COL4A1, ZBTB38, INHBA, WWTR1, DSPP, RPLP1, CAVIN1, DSG2, RPL37, SYNE2, RPL31, PHF3, TPI1, NFE2L1, PPP1R15A, MCFD2, TMSB10

Decreased expression (100):
- IGF2 (insulin like growth factor 2)
- VIM (vimentin)
- GAPDH (glyceraldehyde-3-phosphate dehydrogenase)
- CDH13 (cadherin 13)
- SPARC (secreted protein acidic and cysteine rich)
- FNDC3B (fibronectin type III domain containing 3B)
- BCAT1 (branched chain amino acid transaminase 1)
- COL5A1 (collagen type V alpha 1 chain)
- LDHA (lactate dehydrogenase A)
- PTPN14 (protein tyrosine phosphatase non-receptor type 14)
- GLIS3 (GLIS family zinc finger 3)
- PHLDA1 (pleckstrin homology like domain family A member 1)
- ENO1 (enolase 1)
- TANC2 (tetratricopeptide repeat, ankyrin repeat and coiled-coil containing 2)
- AGAP1 (ArfGAP with GTPase domain, ankyrin repeat and PH domain 1)
- TENM2 (teneurin transmembrane protein 2)
- TGFBI (transforming growth factor beta induced)
- NAV1 (neuron navigator 1)
- NALF1 (NALCN channel auxiliary factor 1)
- CALM1 (calmodulin 1)
- ZBTB20 (zinc finger and BTB domain containing 20)
- SIPA1L3 (signal induced proliferation associated 1 like 3)
- DIAPH2 (diaphanous related formin 2)
- PTK2 (protein tyrosine kinase 2)
- SBF2 (SET binding factor 2)
- F3 (coagulation factor III, tissue factor)
- CLMP (CXADR like cell adhesion molecule)
- CXCL8 (C-X-C motif chemokine ligand 8)
- ERO1A (endoplasmic reticulum oxidoreductase 1 alpha)
- CCND1 (cyclin D1)
- GRB10 (growth factor receptor bound protein 10)
- LOC112694756 (uncharaterized LOC112694756)
- UBE2E2 (ubiquitin conjugating enzyme E2 E2)
- USP34 (ubiquitin specific peptidase 34)
- UBC (ubiquitin C)
- EXT1 (exostosin glycosyltransferase 1)
- TRIO (trio Rho guanine nucleotide exchange factor)
- GBE1 (1,4-alpha-glucan branching enzyme 1)
- RNF24 (ring finger protein 24)
- RAB1A (RAB1A, member RAS oncogene family)
- DTNA (dystrobrevin alpha)
- TMEM165 (transmembrane protein 165)
- POTEF (POTE ankyrin domain family member F)
- SCD (stearoyl-CoA desaturase)
- ITPR2 (inositol 1,4,5-trisphosphate receptor type 2)
- TFG (trafficking from ER to golgi regulator)
- AGRN (agrin)
- PGK1 (phosphoglycerate kinase 1)
- VDAC1 (voltage dependent anion channel 1)
- P4HB (prolyl 4-hydroxylase subunit beta)
- RBMS3 (RNA binding motif single stranded interacting protein 3)
- LOX (lysyl oxidase)
- AKT3 (AKT serine/threonine kinase 3)
- ACTG1 (actin gamma 1)
- TPM1 (tropomyosin 1)
- KHDRBS1 (KH RNA binding domain containing, signal transduction associated 1)
- APBB2 (amyloid beta precursor protein binding family B member 2)
- TBL1XR1 (TBL1X/Y related 1)
- IGFBP4 (insulin like growth factor binding protein 4)
- NGLY1 (N-glycanase 1)
- WDR45B (WD repeat domain 45B)
- DDIT4 (DNA damage inducible transcript 4)
- SLC25A36 (solute carrier family 25 member 36)
- NF1 (neurofibromin 1)
- CALU (calumenin)
- PKM (pyruvate kinase M1/2)
- ANKRD28 (ankyrin repeat domain 28)
- ZNF148 (zinc finger protein 148)
- ERRFI1 (ERBB receptor feedback inhibitor 1)
- RBPJ (recombination signal binding protein for immunoglobulin kappa J region)
- PTPRG (protein tyrosine phosphatase receptor type G)
- PTPRJ (protein tyrosine phosphatase receptor type J)
- PCBP2 (poly(rC) binding protein 2)
- EGR1 (early growth response 1)
- CYB5R3 (cytochrome b5 reductase 3)
- WDFY2 (WD repeat and FYVE domain containing 2)
- TUBA1C (tubulin alpha 1c)
- ZFAND3 (zinc finger AN1-type containing 3)
- MRPS6 (mitochondrial ribosomal protein S6)
- BIRC6 (baculoviral IAP repeat containing 6)
- PAG1 (phosphoprotein membrane anchor with glycosphingolipid microdomains 1)
- TPM4 (tropomyosin 4)
- SUPT3H (SPT3 homolog, SAGA and STAGA complex component)
- NFKB1 (nuclear factor kappa B subunit 1)
- RHOA (ras homolog family member A)
- CDK14 (cyclin dependent kinase 14)
- MRC2 (mannose receptor C-type 2)
- ELL2 (elongation factor for RNA polymerase II 2)
- MAML3 (mastermind like transcriptional coactivator 3)
- DNER (delta/notch like EGF repeat containing)
- JARID2 (jumonji and AT-rich interaction domain containing 2)
- TUBA1B (tubulin alpha 1b)
- INSIG2 (insulin induced gene 2)
- SPDYA (speedy/RINGO cell cycle regulator family member A)
- KIRREL3 (kirre like nephrin family adhesion molecule 3)
- PTPN12 (protein tyrosine phosphatase non-receptor type 12)
- CTNNA1 (catenin alpha 1)
- GNB1 (G protein subunit beta 1)
- NAV3 (neuron navigator 3)
- JUN (Jun proto-oncogene, AP-1 transcription factor subunit)

Set: Pasireotide (acetate)_HOP62
Pasireotide (acetate) perturbation in HOP62 cell line (Tahoe Therapeutics)
